# Artesunate_NCI-H2347

Organism: Homo sapiens
Source: Harmonizome dataset Tahoe Therapeutics Tahoe 100M Perturbation Atlas
Set type: drug perturbation
Association: gene-drug perturbation associations by differential expression of gene following drug perturbation
Measurement: gene expression by RNA-seq

Artesunate perturbation in NCI-H2347 cell line (Tahoe Therapeutics)

Increased expression (100):
IGFBP3, SAMD4A, MYH9, LDHA, PLEC, VEGFA, APLP2, ITGA2, LIMCH1, EXT1, LAMB3, RPL3, AHNAK, CANX, ERBIN, GRB10, DSPP, LPP, ZSWIM6, P4HA1, FTH1, FTL, ERRFI1, MACF1, FBXO32,
EEF2, MCL1, MSN, AHNAK2, PPP1R15A, MAP1B, FLNB, UBC, AKAP13, GPRC5A, EFNA5, PABPC1, HNRNPA1, MICAL3, SMURF1, IFI27, APP, HLA-A, DYNC1H1, HNRNPU, HSP90AB1, LMO7, CTSB, FLNA, KRT18,
MYO6, RNF213, RAI14, DDX60, PLOD2, PGBD5, GOLGB1, TPM3, BASP1, TPM4, WSB1, SPTAN1, CTBP2, MYO5B, ATP2B4, TXNIP, SOX4, MX1, ABCA1, TRIO, ADAR, NR3C2, AGAP1, TMF1, SUPT5H,
RALGPS2, RCOR1, SEMA3B, MYO10, ENO2, RBM47, ARRDC3, UBE2H, IGF2BP2, TIMP2, FNBP4, HDLBP, HSPA8, RPL18A, EZR, HDGF, SPSB1, QSOX1, INPP4B, MYO1E, LASP1, PCBP2, JUP, ARHGEF3, FNBP1L

Decreased expression (100):
HSPA5 FN1 HSP90B1 NAMPT HMGA1 ASPH GAPDH TMSB10 TFG HIF1A DCBLD2 ALCAM MARCHF6 S100A6 NUCKS1 TPT1 TOP2A ZNF292 CALM2 KMT2E BHLHE40 MSMO1 RAD21 GARS1 RACK1
RPL34 MAL2 RPL9 TAF1D SCD G2E3 RPLP0 MAP4K5 GOLGA4 RPL32 SLC38A1 NAP1L1 RYBP NFKB1 RBPJ RPS24 NPM1 QKI RPS23 FAM162A ANXA5 RPL30 DHX9 RHEB PAPOLA
PEG10 MATR3 TMEM263 ZFP36L1 ARL6IP1 RPS8 RPS2 SMC4 MIS18BP1 UBA6 PRRC1 CD46 RPS6 SLC5A3 EREG FNDC3B DYRK1A EIF3E AREG SEPTIN7 CDC73 RNF145 IL6ST FAM13A CCNI
ITGB1 TXNRD1 MBOAT2 PTP4A2 RPL12 CCNL1 S100A10 USP3 SLC25A36 RLF TRA2B CDK17 TUBA1B CTNNB1 RPL17-C18orf32 UBE2E2 RPL35A SSBP2 TRAM1 TRA2A HMGB2 ATP13A3 ELL2 CHMP2B STARD4
